CRCGN010_HEPG2_24H:J24
Homo sapiens, Harmonizome dataset Carcinogenome Chemical Perturbation Carcinogenicity Signatures

4-nitrosomorpholine 0.65 um perturbation at 24 h in HEPG2 (Carcinogenome)

Set type: small molecule perturbation
Association: gene-small molecule perturbation associations by differential expression of gene following small molecule perturbation
Measurement: gene expression by L1000 assay

Increased expression (27):
SFTPB HERC6 ABCC5 MAMLD1 PNKP UBQLN2 LCN2 PPARG ST3GAL5 RRAGA CHMP6 PRKCH PRR15L SMAD3 SNAP25 GSTZ1 CCL2 CHN1 DIPK1A CTSL PARP2 ERCC2 DYRK3 HLA-DRA POLE2
HAX1 CHAC1

Decreased expression (31):
- IARS2 (isoleucyl-tRNA synthetase 2, mitochondrial)
- ABL1 (ABL proto-oncogene 1, non-receptor tyrosine kinase)
- TRIB3 (tribbles pseudokinase 3)
- CCDC86 (coiled-coil domain containing 86)
- LDHD (lactate dehydrogenase D)
- HSD17B11 (hydroxysteroid 17-beta dehydrogenase 11)
- ADI1 (acireductone dioxygenase 1)
- TNFRSF21 (TNF receptor superfamily member 21)
- ST6GALNAC2 (ST6 N-acetylgalactosaminide alpha-2,6-sialyltransferase 2)
- PCNA (proliferating cell nuclear antigen)
- ZMIZ1 (zinc finger MIZ-type containing 1)
- SLC7A5 (solute carrier family 7 member 5)
- ZNF586 (zinc finger protein 586)
- FGFR4 (fibroblast growth factor receptor 4)
- GNAS (GNAS complex locus)
- TLR4 (toll like receptor 4)
- OXA1L (OXA1L mitochondrial inner membrane insertase)
- DBH (dopamine beta-hydroxylase)
- CAB39 (calcium binding protein 39)
- MAP4K4 (mitogen-activated protein kinase kinase kinase kinase 4)
- PRPF4 (pre-mRNA splicing tri-snRNP complex factor PRPF4)
- CHERP (calcium homeostasis endoplasmic reticulum protein)
- IDH1 (isocitrate dehydrogenase (NADP(+)) 1)
- LSM5 (LSM5 homolog, U6 small nuclear RNA and mRNA degradation associated)
- CHEK1 (checkpoint kinase 1)
- RBM34 (RNA binding motif protein 34)
- CREB5 (cAMP responsive element binding protein 5)
- IMPACT (impact RWD domain protein)
- RSPH10B2 (radial spoke head 10 homolog B2)
- WDR82 (WD repeat domain 82)
- ZC3H3 (zinc finger CCCH-type containing 3)
